# AE-59-ZQ55_1uM

Organism: Homo sapiens
Source: Harmonizome dataset NIBR DRUG-seq U2OS MoA Box Gene Expression Profiles
Set type: drug perturbation
Association: gene-drug perturbation associations by differential expression of gene following drug perturbation
Measurement: gene expression by RNA-seq

Dose=1uM, Vofopitant, Tachykinin NK1 Antagonists targeting CYP2D6, TACR1 (Novartis, 6918331)

Increased expression (13):
RPL37, RPS28, APRT, MYL6, RPS18, MYL2, RPL18A, NME1-NME2, PPIC, RPS19, NDUFA3, MRPL34, RPL35

Decreased expression (3):
HNRNPA0, STMN1, MB21D2

Link: https://pubchem.ncbi.nlm.nih.gov/compound/6918331
